CRCGN015_HEPG2_48H:H22
Homo sapiens, Harmonizome dataset Carcinogenome Chemical Perturbation Carcinogenicity Signatures

CH-223191 100.87 um perturbation at 48 h in HEPG2 (Carcinogenome)

Set type: small molecule perturbation
Association: gene-small molecule perturbation associations by differential expression of gene following small molecule perturbation
Measurement: gene expression by L1000 assay

Increased expression (172):
TRIB1 EGR1 TRIB3 IER3 NUP58 MAMLD1 ARHGEF2 SQSTM1 PPP1R15A FOSL1 ZFP36 MTHFD2 PLEKHJ1 MAPK13 EGR3 SYNGAP1 PHKA1 IL4R FOS DUSP5 KDM6B TXNRD1 INPP1 MAFG IFRD1
BAZ1A MINDY1 SOX4 RGS16 CLPX DRC4 CLDN4 NR4A2 ACOT9 RALA NEDD4L ATG14 CAPN1 CCNL1 BAZ2B ASNS IL1RAPL1 STAT6 ZFAND5 CHIC2 SLC35G2 INTS11 SCN4A ZBTB10 DNMT3A
RHBDF1 AGO2 NR4A1 AKAP12 JOSD1 MED17 WNT2 SH3TC2 STXBP3 CAMTA2 CLDN7 KIFBP STRA6 CSRNP2 HSPA1A IER2 GADD45A APOD LIF GULP1 TOMM34 IKBKE FES GNG4 OSGIN2
CYP4B1 NPC1 SNX16 PYGB CARS1 MAP1LC3B GTPBP2 USP6NL GADD45B ATG2B NDEL1 NARS1 TSHR PUS7 SEMA4A SPSB1 STAG3 CNKSR1 KLF6 AARS1 MYLIP PHC2 LPAR2 PHLDA2 YARS1
PANK2 FHL2 KALRN WDR13 ITGA2 COL15A1 MKNK2 SH2B3 MYC YRDC IL24 NR4A3 SYNPO2 DENND4A LRCH3 SPINT1 CRLF2 TM6SF1 EREG SPRY4 SINHCAF ACLY URB1 CASQ1 EDEM1
CHST4 GDPD3 MX2 B4GALT5 NFE2L3 CHAC1 GARS1 VRK2 KLF2 BCOR SGK1 MTUS2 ACADVL SLC38A2 PHF14 TSC22D1 ZNF239 ISG20 PAXBP1 PLPP2 GPR3 BRAF ARHGAP22 CORO1A CLEC4E
CXCL8 ISLR PTPRE IL10 NANOS3 POLR1B MARCHF3 CYP24A1 WDR47 FASTKD5 CNTNAP1 CNTRL BCL10 DUSP2 THBS1 OCLN TGFB1I1 SLC35F2 SYNGR3 FNDC3B LRRC8B NOD1

Decreased expression (257):
PSMD10, SESN1, KIF20A, CDK4, DDB2, COMMD9, B4GAT1, CDC20, FN3KRP, ADI1, CDCA3, BIRC5, TM9SF3, GLO1, TOP2A, KIFC1, MDH1, ASF1B, YTHDF1, SNF8, NUDT1, NGRN, AGBL5, SLC37A4, GNPAT,
THAP11, KIF14, DHFR, CETN2, FKBP3, CCNB2, HADH, ITM2C, PRC1, H2AZ2, ATP5PF, GMPPA, SRP9, RPA3, TOMM20, AP2M1, NDUFS6, DDX50, MYBL2, MEA1, AMZ2, MRPL17, LSM3, NHERF1, LOC107986346,
RACGAP1, FBXO17, APOM, POLR1A, KANSL1, STMN1, ASPM, PBLD, BPHL, RWDD1, SPAG5, SSR1, CDK2AP2, RTRAF, JTB, ADH5, RBM34, NCAPD2, FKTN, TMEM106C, SCARA3, NUDT6, GGPS1, BORA, METTL18,
NQO2, GAMT, MAGED1, LSM2, FOXM1, MAPKAP1, MFF, RBMX, CCNA2, CBX3, PCBD1, PDSS2, MPC2, DLGAP5, RPL39, NDUFA8, PHKB, MCM3, GPS1, XRCC1, KHK, RPL19, CALML4, NDC80, RPL3,
DNASE1L3, HIRIP3, CEP131, CDKN3, MRPL16, KNG1, SMC4, KDELR2, COX5B, NABP2, LARP7, SLC25A1, GALT, SLC2A4RG, SAP30L, NUTF2, DCTN3, RPL26L1, PGAM4, UBE2C, MRPL30, RPS23, FERRY3, KLHDC2, GUK1,
PLK1, ECI2, CCNG1, YIPF5, CCT3, SPDL1, EEF1A1, CASP7, ANP32A, R3HCC1, SEC13, DTYMK, GOLIM4, TTC1, C2CD5, RPS17, APOH, HDHD3, TPX2, PECR, HMGN3, AP3S1, RPL27A, CDCA8, RWDD2A,
RPS3A, RPL30, HOXB7, RPS6KB2, RAD51C, GRAMD1B, MRPL11, ST6GALNAC2, TBCE, PNPO, FAM114A2, BLOC1S1, PSRC1, OGDHL, MMP24-AS1-EDEM2, STX10, RPL23A, POP5, SUV39H1, RPS13, NELFE, RPS15A, PDZK1, COMMD1, CENPA,
RPL4, BARD1, MYLK, OXLD1, KIF11, SPC25, PHB1, GRB14, ASTN2, HSDL2, RABEPK, DHX29, RRM1, ALAD, IGFLR1, POTEF, MOCS2, FABP1, MRM2, NLRP2B, BOLA1, PALS2, TLE1, YIF1A, RPL41,
RPLP1, ELP4, FRG1, GATD3, NUCKS1, SAC3D1, TROAP, A1CF, UFM1, NDUFC1, SREK1IP1, SNRNP25, FDXR, CYFIP2, PIP5K1B, CCNB1, UAP1, TIGAR, GPX3, ZDHHC3, CD70, AGL, APOA2, GADD45GIP1, HACD2,
S100A3, PDLIM1, P2RY14, GLT8D1, RPS12, EXO1, COL17A1, CDC25C, NDUFA7, ZNRF2, CASZ1, FEN1, MRPL3, TSFM, MRPS7, ATRAID, PRPSAP1, TM9SF2, BGLAP, REEP1, ZNF83, CSK, C5, TUBA1B, ARPC5,
PSMA4, CDHR5, PPIA, CHCHD7, SEC61B, ANAPC15, ERI3
